Organism: Homo sapiens
Source: Harmonizome dataset CMAP Signatures of Differentially Expressed Genes for Small Molecules
Set type: small molecule perturbation
Association: gene-small molecule associations by differential expression of gene following small molecule perturbation
Measurement: gene expression by microarray

Increased expression (98):
GPR85, ICA1, MMP17, WDR62, PLEK, ALCAM, ASPH, ACP3, NOL10, SHOX2, NPC1, POU3F2, PEG3, CTSF, OXCT2, ADAM12, CAMK1, GFI1, LDB3, PDPN, SHFL, ELF4, HCN2, LOC729164, CLTA,
SLC6A20, CPN2, AKR1D1, KCNC2, REPS1, CNTLN, BTN2A3P, CNOT3, BHMT2, PBXIP1, MPP1, STATH, ABCA7, NDUFA2, RND1, RYR1, PHF7, TTC39A, PPP2R5B, PLSCR3, CEACAM7, IL2RB, ARHGEF17, DOCK10, ADRA1A,
CACNA1H, SIX3, ULBP1, SLC35E2A, KIR2DS1, SZT2, ADAP2, ACADS, H4C5, FCN1, SIGLEC8, CDC5L, CD22, SLC12A4, GP2, PRKG2, JAM3, PRKCB, CR1, RAPGEF5, GEMIN7, MOB3B, ACYP1, MAPRE3, BLTP1,
ALK, ZNF609, HOXC4, GABRA2, CCDC87, RAB3IL1, LAMC2, RGS10, RUNX1, ZBED4, TRD, CYP4F12, CLCN4, FGF18, MAGEA6, WSB1, RNASE1, MX1, FGFBP1, LIMK1, OMG, PON3, ATN1

Decreased expression (98):
- ALKBH4 (alkB homolog 4, lysine demethylase)
- ANKFY1 (ankyrin repeat and FYVE domain containing 1)
- ARRB2 (arrestin beta 2)
- B3GNT2 (UDP-GlcNAc:betaGal beta-1,3-N-acetylglucosaminyltransferase 2)
- BCKDHB (branched chain keto acid dehydrogenase E1 subunit beta)
- C21orf91 (chromosome 21 open reading frame 91)
- CA11 (carbonic anhydrase 11 (inactive))
- CA5BP1 (carbonic anhydrase 5B pseudogene 1)
- CBX8 (chromobox 8)
- CES3 (carboxylesterase 3)
- CHST10 (carbohydrate sulfotransferase 10)
- CLCF1 (cardiotrophin like cytokine factor 1)
- CYP26A1 (cytochrome P450 family 26 subfamily A member 1)
- DAPP1 (dual adaptor of phosphotyrosine and 3-phosphoinositides 1)
- DCAF17 (DDB1 and CUL4 associated factor 17)
- DHX35 (DEAH-box helicase 35)
- DNAJC17 (DnaJ heat shock protein family (Hsp40) member C17)
- DNAJC3 (DnaJ heat shock protein family (Hsp40) member C3)
- DZANK1 (double zinc ribbon and ankyrin repeat domains 1)
- EIF2S3 (eukaryotic translation initiation factor 2 subunit gamma)
- ELP6 (elongator acetyltransferase complex subunit 6)
- EPB41L5 (erythrocyte membrane protein band 4.1 like 5)
- ERCC4 (ERCC excision repair 4, endonuclease catalytic subunit)
- ERO1A (endoplasmic reticulum oxidoreductase 1 alpha)
- FILIP1L (filamin A interacting protein 1 like)
- GAMT (guanidinoacetate N-methyltransferase)
- GATC (glutamyl-tRNA amidotransferase subunit C)
- GINS4 (GINS complex subunit 4)
- GNB1L (G protein subunit beta 1 like)
- GPR157 (G protein-coupled receptor 157)
- GTF2I (general transcription factor IIi)
- GUSBP3 (GUSB pseudogene 3)
- H1-4 (H1.4 linker histone, cluster member)
- H2AC17 (H2A clustered histone 17)
- HDAC11 (histone deacetylase 11)
- HMOX1 (heme oxygenase 1)
- HP1BP3 (heterochromatin protein 1 binding protein 3)
- IFI6 (interferon alpha inducible protein 6)
- IFNAR1 (interferon alpha and beta receptor subunit 1)
- INO80D (INO80 complex subunit D)
- INPP5J (inositol polyphosphate-5-phosphatase J)
- IPO8 (importin 8)
- KCNJ3 (potassium inwardly rectifying channel subfamily J member 3)
- KIAA0894
- LTBP2 (latent transforming growth factor beta binding protein 2)
- MAB21L4 (mab-21 like 4)
- MAP3K1 (mitogen-activated protein kinase kinase kinase 1)
- MBTPS2 (membrane bound transcription factor peptidase, site 2)
- MMP15 (matrix metallopeptidase 15)
- NAA80 (N-alpha-acetyltransferase 80, NatH catalytic subunit)
- NECAP2 (NECAP endocytosis associated 2)
- NOCT (nocturnin)
- NUS1P3 (NUS1 pseudogene 3)
- OPRPN (opiorphin prepropeptide)
- OR1D2 (olfactory receptor family 1 subfamily D member 2)
- OR7E47P (olfactory receptor family 7 subfamily E member 47 pseudogene)
- PARD6B (par-6 family cell polarity regulator beta)
- PIK3R2 (phosphoinositide-3-kinase regulatory subunit 2)
- PIP5K1A (phosphatidylinositol-4-phosphate 5-kinase type 1 alpha)
- PLPPR1 (phospholipid phosphatase related 1)
- POMT2 (protein O-mannosyltransferase 2)
- PRR14L (proline rich 14 like)
- RAB30 (RAB30, member RAS oncogene family)
- RAI2 (retinoic acid induced 2)
- RALGPS2 (Ral GEF with PH domain and SH3 binding motif 2)
- RASSF1 (Ras association domain family member 1)
- RFX7 (regulatory factor X7)
- RGL1 (ral guanine nucleotide dissociation stimulator like 1)
- RPL10L (ribosomal protein L10 like)
- S100A9 (S100 calcium binding protein A9)
- SAMD9 (sterile alpha motif domain containing 9)
- SAV1 (salvador family WW domain containing protein 1)
- SCN10A (sodium voltage-gated channel alpha subunit 10)
- SIRAL2 (SIR2 antiphage like 2)
- SLC20A2 (solute carrier family 20 member 2)
- SMPD2 (sphingomyelin phosphodiesterase 2)
- SNORA21 (small nucleolar RNA, H/ACA box 21)
- SP1 (Sp1 transcription factor)
- SSBP3 (single stranded DNA binding protein 3)
- STAB2 (stabilin 2)
- SUV39H2 (SUV39H2 histone lysine methyltransferase)
- SYTL2 (synaptotagmin like 2)
- TEP1 (telomerase associated protein 1)
- TET3 (tet methylcytosine dioxygenase 3)
- TNS2 (tensin 2)
- TRIM16 (tripartite motif containing 16)
- TTC17 (tetratricopeptide repeat domain 17)
- ULBP2 (UL16 binding protein 2)
- UPK3B (uroplakin 3B)
- VWA1 (von Willebrand factor A domain containing 1)
- WDR76 (WD repeat domain 76)
- XYLT2 (xylosyltransferase 2)
- YEATS4 (YEATS domain containing 4)
- ZBTB6 (zinc finger and BTB domain containing 6)
- ZIC1 (Zic family zinc finger 1)
- ZNF611 (zinc finger protein 611)
- ZNF652 (zinc finger protein 652)
- ZNF675 (zinc finger protein 675)

Gene set: oxybuprocaine-4115
